Set: XEN 103
Species: Homo sapiens
Database: Harmonizome dataset DeepCoverMOA Drug Mechanisms of Action
Link: https://pubchem.ncbi.nlm.nih.gov/compound/16035876
Set type: drug perturbation
Association: gene-small molecule associations by differential expression of gene following small molecule perturbation
Measurement: protein expression by mass spectrometry

High expression (100):
- SCD (stearoyl-CoA desaturase)
- ADGRL1 (adhesion G protein-coupled receptor L1)
- PDP2 (pyruvate dehydrogenase phosphatase catalytic subunit 2)
- TFDP2 (transcription factor Dp-2)
- POLR3B (RNA polymerase III subunit B)
- DBNL (drebrin like)
- LTA4H (leukotriene A4 hydrolase)
- MFAP3L (microfibril associated protein 3 like)
- ATF3 (activating transcription factor 3)
- FGFBP1 (fibroblast growth factor binding protein 1)
- SHC4 (SHC adaptor protein 4)
- SIVA1 (SIVA1 apoptosis inducing factor)
- BBS2 (Bardet-Biedl syndrome 2)
- CEP44 (centrosomal protein 44)
- ADIPOR1 (adiponectin receptor 1)
- FRAS1 (Fraser extracellular matrix complex subunit 1)
- NFE2L1 (NFE2 like bZIP transcription factor 1)
- MLXIPL (MLX interacting protein like)
- DENND4B (DENN domain containing 4B)
- RAD52 (RAD52 DNA repair protein)
- BHLHA15 (basic helix-loop-helix family member a15)
- DRC4 (dynein regulatory complex subunit 4)
- AKNA (AT-hook transcription factor)
- RBMX (RNA binding motif protein X-linked)
- CYP24A1 (cytochrome P450 family 24 subfamily A member 1)
- BBS9 (Bardet-Biedl syndrome 9)
- GLDC (glycine decarboxylase)
- CLK4 (CDC like kinase 4)
- PDE4A (phosphodiesterase 4A)
- RHOB (ras homolog family member B)
- CERCAM (cerebral endothelial cell adhesion molecule)
- DNAH5 (dynein axonemal heavy chain 5)
- TXNDC9 (thioredoxin domain containing 9)
- CDK11A (cyclin dependent kinase 11A)
- ZSCAN20 (zinc finger and SCAN domain containing 20)
- RGS12 (regulator of G protein signaling 12)
- ATXN3 (ataxin 3)
- LAMA2 (laminin subunit alpha 2)
- MACIR (macrophage immunometabolism regulator)
- CDC5L (cell division cycle 5 like)
- ZBTB41 (zinc finger and BTB domain containing 41)
- NFATC2 (nuclear factor of activated T cells 2)
- CD55 (CD55 molecule (Cromer blood group))
- NDUFAF6 (NADH:ubiquinone oxidoreductase complex assembly factor 6)
- ARHGEF4 (Rho guanine nucleotide exchange factor 4)
- ELF2 (E74 like ETS transcription factor 2)
- XDH (xanthine dehydrogenase)
- SLC12A8 (solute carrier family 12 member 8)
- RGPD8 (RANBP2 like and GRIP domain containing 8)
- INTS7 (integrator complex subunit 7)
- JAG1 (jagged canonical Notch ligand 1)
- PLEKHH3 (pleckstrin homology, MyTH4 and FERM domain containing H3)
- CASZ1 (castor zinc finger 1)
- WDR5B (WD repeat domain 5B)
- VWA3B (von Willebrand factor A domain containing 3B)
- KBTBD11 (kelch repeat and BTB domain containing 11)
- LDLR (low density lipoprotein receptor)
- SPIDR (scaffold protein involved in DNA repair)
- CCAR2 (cell cycle and apoptosis regulator 2)
- ZKSCAN4 (zinc finger with KRAB and SCAN domains 4)
- CKB (creatine kinase B)
- ADGRF1 (adhesion G protein-coupled receptor F1)
- CCM2 (CCM2 scaffold protein)
- LRP4 (LDL receptor related protein 4)
- MTHFD2L (methylenetetrahydrofolate dehydrogenase (NADP+ dependent) 2 like)
- OSBPL7 (oxysterol binding protein like 7)
- IGFBP3 (insulin like growth factor binding protein 3)
- ITGB1BP1 (integrin subunit beta 1 binding protein 1)
- FOXP1 (forkhead box P1)
- MINDY2 (MINDY lysine 48 deubiquitinase 2)
- PIGX (phosphatidylinositol glycan anchor biosynthesis class X)
- ZNF165 (zinc finger protein 165)
- PUS10 (pseudouridine synthase 10)
- TTC3 (tetratricopeptide repeat domain 3)
- ZFHX3 (zinc finger homeobox 3)
- PKHD1 (PKHD1 ciliary IPT domain containing fibrocystin/polyductin)
- ABL1 (ABL proto-oncogene 1, non-receptor tyrosine kinase)
- ZBTB17 (zinc finger and BTB domain containing 17)
- SEC14L1 (SEC14 like lipid binding 1)
- FAM234B (family with sequence similarity 234 member B)
- MT-ND1 (mitochondrially encoded NADH dehydrogenase 1)
- GORAB (golgin, RAB6 interacting)
- CENPP (centromere protein P)
- SLC20A1 (solute carrier family 20 member 1)
- PJA2 (praja ring finger ubiquitin ligase 2)
- MGRN1 (mahogunin ring finger 1)
- NFE2L3 (NFE2 like bZIP transcription factor 3)
- TMEM230 (transmembrane protein 230)
- AMBRA1 (autophagy and beclin 1 regulator 1)
- DUSP5 (dual specificity phosphatase 5)
- LARP6 (La ribonucleoprotein 6, translational regulator)
- CNTNAP3 (contactin associated protein family member 3)
- CYBA (cytochrome b-245 alpha chain)
- MRC2 (mannose receptor C-type 2)
- SMARCA2 (SWI/SNF related BAF chromatin remodeling complex subunit ATPase 2)
- ULBP1 (UL16 binding protein 1)
- CTPS1 (CTP synthase 1)
- BRCC3 (BRCA1/BRCA2-containing complex subunit 3)
- CCNYL1 (cyclin Y like 1)
- FHIP1A (FHF complex subunit HOOK interacting protein 1A)

Low expression (100):
- ABHD2 (abhydrolase domain containing 2, acylglycerol lipase)
- NUDT18 (nudix hydrolase 18)
- TNNC2 (troponin C2, fast skeletal type)
- GPR180 (G protein-coupled receptor 180)
- POMP (proteasome maturation protein)
- CALM2 (calmodulin 2)
- MYL6 (myosin light chain 6)
- YAP1 (Yes1 associated transcriptional regulator)
- TMEM200A (transmembrane protein 200A)
- CCSER2 (coiled-coil serine rich protein 2)
- RPLP1 (ribosomal protein lateral stalk subunit P1)
- TIMM8A (translocase of inner mitochondrial membrane 8A)
- RPLP2 (ribosomal protein lateral stalk subunit P2)
- F13A1 (coagulation factor XIII A chain)
- SAYSD1 (SAYSVFN motif domain containing 1)
- IL18 (interleukin 18)
- TMEM222 (transmembrane protein 222)
- CKS2 (CDC28 protein kinase regulatory subunit 2)
- GPAM (glycerol-3-phosphate acyltransferase, mitochondrial)
- BAG4 (BAG cochaperone 4)
- ZSCAN26 (zinc finger and SCAN domain containing 26)
- PEX19 (peroxisomal biogenesis factor 19)
- FEM1C (fem-1 homolog C)
- APOE (apolipoprotein E)
- CLTA (clathrin light chain A)
- CRELD1 (CRELD disulfide isomerase 1)
- ATP5PF (ATP synthase peripheral stalk subunit F6)
- ANAPC16 (anaphase promoting complex subunit 16)
- PXN (paxillin)
- ADIRF (adipogenesis regulatory factor)
- STING1 (stimulator of interferon response cGAMP interactor 1)
- TPM4 (tropomyosin 4)
- OGFOD2 (2-oxoglutarate and iron dependent oxygenase domain containing 2)
- LYPLA2 (lysophospholipase 2)
- RABEP2 (rabaptin, RAB GTPase binding effector protein 2)
- UBE2G2 (ubiquitin conjugating enzyme E2 G2)
- ARL8A (ARF like GTPase 8A)
- TMX2 (thioredoxin related transmembrane protein 2)
- LGALS1 (galectin 1)
- TCF7 (transcription factor 7)
- ISCA2 (iron-sulfur cluster assembly 2)
- CCND3 (cyclin D3)
- MTPN (myotrophin)
- PYGO2 (pygopus family PHD finger 2)
- PTMA (prothymosin alpha)
- SUMO2 (small ubiquitin like modifier 2)
- BCAS2 (BCAS2 pre-mRNA processing factor)
- ERH (ERH mRNA splicing and mitosis factor)
- TIMM9 (translocase of inner mitochondrial membrane 9)
- SEZ6L2 (seizure related 6 homolog like 2)
- IKBKG (inhibitor of nuclear factor kappa B kinase regulatory subunit gamma)
- GATC (glutamyl-tRNA amidotransferase subunit C)
- SNRPC (small nuclear ribonucleoprotein polypeptide C)
- NUCB1 (nucleobindin 1)
- TXN2 (thioredoxin 2)
- TMSB10 (thymosin beta 10)
- NAP1L1 (nucleosome assembly protein 1 like 1)
- SKP1 (S-phase kinase associated protein 1)
- GRAMD1A (GRAM domain containing 1A)
- UBQLN1 (ubiquilin 1)
- TSTD1 (thiosulfate sulfurtransferase like domain containing 1)
- PAIP2 (poly(A) binding protein interacting protein 2)
- GPS2 (G protein pathway suppressor 2)
- DOHH (deoxyhypusine hydroxylase)
- KLHL15 (kelch like family member 15)
- RPE (ribulose-5-phosphate-3-epimerase)
- JPT1 (Jupiter microtubule associated homolog 1)
- TXNL1 (thioredoxin like 1)
- CSTF2 (cleavage stimulation factor subunit 2)
- TPM3 (tropomyosin 3)
- EMC10 (ER membrane protein complex subunit 10)
- FBXO46 (F-box protein 46)
- MRPL12 (mitochondrial ribosomal protein L12)
- RPL10 (ribosomal protein L10)
- GID8 (GID complex subunit 8 homolog)
- RCOR2 (REST corepressor 2)
- HYPK (huntingtin interacting protein K)
- UBQLN2 (ubiquilin 2)
- TPI1 (triosephosphate isomerase 1)
- PGRMC1 (progesterone receptor membrane component 1)
- CKS1B (CDC28 protein kinase regulatory subunit 1B)
- ZNRD2 (zinc ribbon domain containing 2)
- NFKBIE (NFKB inhibitor epsilon)
- DBI (diazepam binding inhibitor, acyl-CoA binding protein)
- FBXL3 (F-box and leucine rich repeat protein 3)
- TMCC1 (transmembrane and coiled-coil domain family 1)
- DDX46 (DEAD-box helicase 46)
- TLE2 (TLE family member 2, transcriptional corepressor)
- PFDN6 (prefoldin subunit 6)
- TPM2 (tropomyosin 2)
- NENF (neudesin neurotrophic factor)
- PYCR3 (pyrroline-5-carboxylate reductase 3)
- API5 (apoptosis inhibitor 5)
- BORCS7 (BLOC-1 related complex subunit 7)
- TOMM5 (translocase of outer mitochondrial membrane 5)
- FEN1 (flap structure-specific endonuclease 1)
- EPB41L4B (erythrocyte membrane protein band 4.1 like 4B)
- UBE2E2 (ubiquitin conjugating enzyme E2 E2)
- AP5Z1 (adaptor related protein complex 5 subunit zeta 1)
- CHCHD4 (coiled-coil-helix-coiled-coil-helix domain containing 4)
